Cytarabine-23 mg/kg in Saline-Rat-Liver-3d
Rattus norvegicus, Enrichr library DrugMatrix

Set type: genes differentially expressed in rat or human cells and tissues after a compound
Resource: https://ntp.niehs.nih.gov/drugmatrix/

Up-regulated or higher (286):
Acadl, Acp3, Acsl4, Adhfe1, Adra2b, Akap4, Akr7a3, Alb, Ammecr1l, Ang, Ankrd46, Apcs, Apoa1, Apoc1, Apoe, Arg1, As3mt, Asgr1, Atp5f1a, Atp5f1c, Atp5mc1, Atp5mc3, Atp5mf, Atp5po, Atp6v0b,
Bola1, Bri3, Brk1, Btf3, C18h18orf32, C1h11orf58, C1qbp, C2, Ca3, Ccl22, Cct2, Cd302, Cdo1, Cdv3l1, Cela1, Ces1c, Cfi, Chdh, Churc1, Ciao2a, Cib1, Cib2, Cisd1, Cks1b, Clta,
Cltc, Cnn3, Col18a1, Commd5, Cops9, Cox7a2l, Cox7b, Cpb2, Cpt1a, Crym, Cstb, Ctsh, Cul3, Cyp2e1, Cyp4f6, Dazap1, Ddx1, Dnajb9, Dnajc3, Uox, Dph3, Eef1b2, Eef1g, Eif2b4, Eif2s1,
Eif2s2, Eif3h, Eif4a1, Emc3, Enpp2, Ephx1, Erlin1, Etfb, Fahd1, Fam162a, Fbxo9, Fcgrt, Fetub, Fh, Fmo5, Gabarap, Gadd45gip1, Gamt, Gc, Gch1, Gchfr, Gclm, Gdf15, Gdi2, Gemin6,
Gne, Gnmt, Grpel1, Gsta3, Gys2, Hand1, Hdip1, Herpud1, Higd1a, Hmgb1, Hp, Hprt1, Hsbp1, Hsd17b10, Hsd17b2, Hspa8, Hspe1, Hypk, Icam1, Idh3g, Immt, Isca2, Itih4, Jade1, Klf7,
Lamtor2, Lipc, Ltap1, Luc7l2, Maml3, Manf, Map2k5, Mat1a, Mat2b, Mbl1, Mcee, Mgat4b, Mgmt, Mgst1, Minpp1, Mrpl30, Mrpl32, Mrpl53, Mrps33, Mrps35, Mrps7, Mtpap, Mtrf1l, Mtss1, Naxd,
Ndufa5, Ndufb11, Ndufb5, Ndufb7, Ndufb8, Ndufs2, Ndufs6, Ndufv2, Nfe2l2, Nifk, Nipsnap1, Nit2, Nme2, Nop10, Nrep, Ntmt1, Ostf1, Pacc1, Paxbp1, Pbld1, Pebp1, Pfdn2, Pfdn5, Pfkfb1, Plau,
Pc, Polr2i, Pon1, Ppcs, Ppif, Ppp1ca, Prdx1, Prdx2, Prkag2, Prkd3, Proc, Psma2, Psmb2, Psmb3, Psmb4, Psme1, Pth2r, Pxmp2, Rab5if, Ran, Rbm25l1, Rbp1, Rcl1, Rdh16, Retreg1,
RGD1561181, Rida, Rnase4, Rnd2, Rpl10, Rpl10a, Rpl18, Rpl29, Rpl32, Rpl35a, Rpl39, Rpl6, Rps10, Rps11, Rps17, Rps19, Rps20, Rps3a, Rps5, Rps6, Rps7-ps20, Rps8, Rpsa, Rsl1d1, Sap18,
Sdc2, Sds, Sec23b, Selenoh, Selenop, Selenow, Sephs2, Serp1, Serpina10, Serpina3m, Slc22a1, Slc25a30, Slc37a4, Slc38a3, Smad5, Smim14, Smim26, Smpdl3a, Snrnp25, Snrpb, Snrpel1, Spp2, Stat2, Sult1e1, Sult2a1,
Swi5, Tbca, Tcp1, Timm8a1, Tm9sf2, Tmed10, Tmem11, Tmem147, Tmem150a, Tmem205, Tmem208, Tmem38b, Tmem50a, Tnfrsf1a, Tomm20, Tpt1, Tspan12, Tst, Tusc3, Txn1, Ufsp2, Ugp2, Ugt2b15, Unc5a, Uqcc2,
Uqcrc2, Uqcrh, Urah, Use1, Usp18, Vps29, Vtn, Washc3, Wfdc2, Yars1, Yipf5

Down-regulated or lower (314):
A2m, Aadac, Abcb11, Abcc2, Abcc6, Acaa1b, Acadm, Acly, Acox1, Acox2, Acsl1, Acsl3, Acss2, Adh1c, Adi1, Adipor2, Adora3, Adtrp, Agpat2, Ahcy, Akr1d1, Alad, Alas2, Alcam, Aldh6a1,
Anapc5, Ankrd13c, Aox1, Apoa2, Apoa5, Araf, Arap1, Arhgef19, Asic3, Aspg, Tat, Atp1b1, Atp5pb, Atp6ap2, Avpr1a, Azgp1, Babam2, Banf1, Bcas2, Bkgd, Bmal1, Btg2, C13h1orf115, C4bpa, C9,
Canx, Carhsp1, Cavin3, Cbs, Ccl6, Cd14, Cd1d1, Cdc42, Cdc50a, Cdh1, Cept1, Chka, Chmp5, Chst10, Cideb, Cisd3, Clpx, Cmpk1, Cmtr1, Coa5, Comt, Cops4, Copz1, Cp, Creg1,
Cth, Ctsc, Ctsf, Cxcl12, Cxxc5, Cyb5a, Cyp1a2, Cyp2a2, Cyp2c22, Cyp2c6, Cyp2f4, Cyp3a18, Cyp3a23-3a1, Cyp7a1, Dab2ip, Dapk1, Ddc, Depp1, Dhtkd1, Dis3l, Dmac1, Dmgdh, Dnajc12, Dpyd, Dusp3,
Ebp, Echdc1, Echs1, Eef2, Ei24, Eif5, Ephx2, Ethe1, Faap24, Fabp7, Fads1, Fads2, Fah, Fahd2a, Fasn, Fbxo7, Fcna, Ftcd, G0s2, G6pc1, Gadd45a, Gars1, Gbe1, Gck, Gckr,
Gda, Ghdc, Gjb1, Gk, Gldc, Glod5, Grhpr, Gsta2, Gstm1, Gucy1b2, Hal, Hao2, Hibadh, Hmga2, Hnrnpk, Hnrnpm, Hrg, Hsd17b6, Hspa5, Ibsp, Ifngr1, Inhbe, Insig2, Ip6k1, Irf2bpl,
Itih3, Kank1, Kat2b, Pnp, Kynu, Lamp1, Lcn2, Ldha, Ldhal1, Lhpp, Litaf, Lman1, LOC100125365, LOC120101643, LOC685548, Lrp1, Lypla2, Macrod1, Mal2, Manba, Maob, Me1, Mgat3, Mpnd, Mrfap1,
Mrps5, Mst1, Mtarc1, Mtarc2, Mvd, Myd88, Myh9, Napa, Ncl-ps1, Ndufaf8, Ndufb10, Ndufs7, Nipsnap3a, Nlgn2, Notch2, Nptxr, Nsdhl, Nsmaf, Nt5e, Orm1, Osbpl9, Osgin1, Otc, P4hb, Pabir1,
Parp16, Pck1, Pdia3, Pdia4, Pecr, Pemt, Pex5, Pgap6, Pgk1, Pgrmc1, Pgrmc2, Phb2, Phlda3, Pigr, Pkdcc, Plaat3, Plg, Plpp3, Pmvk, Pnrc1, Popdc2, Ppa1, Ppp1cb, Ppp1r3c, Ppp2r1b,
Prlr, Prodh2, Prph, Psma1, Psma4, Psmb10, Psmd4, Psmg1, Pttg1ip, Rab38, Rack1, Rarres2, Rcbtb2, Rdh7, Retsat, RGD1309362, RGD1564906, RGD1565157, Rnf8, Rpl12, Rpl23, Rrp7a, RT1-Da, Sc5d, Sccpdh,
Scp2, Sdhb, Secisbp2l, Selenof, Serpina3c, Serpina3n, Serpind1, Serping1, Sert1, Shfl, Shmt2, Sigmar1, Slc10a1, Slc19a2, Slc22a18, Slc22a7, Slc27a2, Slc39a8, Slc6a13, Slco2b1, Smagp, Smpd1, Snx5, Son, Sparc,
Srd5a1, St3gal6, Stac3, Stt3b, Sult1a1, SULT1C1, Sumo3, Sypl1, Tacr1, Tent2, Tle5, Tmed9, Tmem135, Tmpo, Tprg1l, Trim28, Tsc22d1, Tsku, Ttn, Tuba1b, Tubb4b, Txndc15, Txnip, Tyrobp, Ube2f,
Ubl3, Ugdh, Uso1, Vdac2, Vegfa, Vkorc1, Vps51, Vrk3, Wbp1l, Wbp2, Wdr83os, Xpo7, Zfp36l1, Znrf1
